# LJP006 HS578T 3H-HG-6-64-01-10

Organism: Homo sapiens
Source: Enrichr library LINCS L1000 Chem Pert
Set type: genes differentially expressed after treatment with a drug or compound
Resource: https://clue.io/

Up-regulated or higher (40):
- ASS1 (argininosuccinate synthase 1)
- CDC42 (cell division cycle 42)
- CEACAM6 (CEA cell adhesion molecule 6)
- CERS6 (ceramide synthase 6)
- CHAC1 (ChaC glutathione specific gamma-glutamylcyclotransferase 1)
- COL10A1 (collagen type X alpha 1 chain)
- CRABP1 (cellular retinoic acid binding protein 1)
- CRISPLD2 (cysteine rich secretory protein LCCL domain containing 2)
- CXCL12 (C-X-C motif chemokine ligand 12)
- CYP51A1 (cytochrome P450 family 51 subfamily A member 1)
- DCN (decorin)
- DDIT4 (DNA damage inducible transcript 4)
- DHCR24 (24-dehydrocholesterol reductase)
- DPYSL3 (dihydropyrimidinase like 3)
- DSG2 (desmoglein 2)
- GAS1 (growth arrest specific 1)
- GLUL (glutamate-ammonia ligase)
- HMOX1 (heme oxygenase 1)
- ID2 (inhibitor of DNA binding 2)
- ITM2A (integral membrane protein 2A)
- JADE2 (jade family PHD finger 2)
- LBH (LBH regulator of Wnt signaling pathway)
- LPL (lipoprotein lipase)
- LUM (lumican)
- MXRA8 (matrix remodeling associated 8)
- NCOA2 (nuclear receptor coactivator 2)
- NFIL3 (nuclear factor, interleukin 3 regulated)
- NR4A2 (nuclear receptor subfamily 4 group A member 2)
- PDGFRA (platelet derived growth factor receptor alpha)
- PEG10 (paternally expressed 10)
- RGS2 (regulator of G protein signaling 2)
- RHOV (ras homolog family member V)
- S100A10 (S100 calcium binding protein A10)
- SCNN1A (sodium channel epithelial 1 subunit alpha)
- SIK1 (salt inducible kinase 1)
- SOX4 (SRY-box transcription factor 4)
- TMPO (thymopoietin)
- TOB1 (transducer of ERBB2, 1)
- TSC22D3 (TSC22 domain family member 3)
- TSPYL5 (TSPY like 5)

Down-regulated or lower (54):
SERPINA1, P4HB, LTF, FABP7, P2RY14, CNDP2, CDC42EP3, JUN, MAFF, EPHA2, DKK1, VWF, ACTN1, ANXA1, EMX2, FHL1, IER5, SLC35F2, SALL1, ARL4C, PHLDA1, ASRGL1, DUSP14, RGS10, KCTD12,
GADD45A, EEF1A2, MYC, CCN2, CCN1, CCND1, TGFB2, HMG20B, SOX17, MYBPC1, ENPP2, PXDC1, SOX9, TM9SF3, MEF2C, FEZ2, LYZ, IER3, FOSL1, EMP1, GLIPR1, RTN1, NEDD9, MYOF, DUSP6,
SCGB2A1, EGR1, EDN1, CCR2
